Set: Lapatinib ditosylate_NCI-H460
Species: Homo sapiens
Database: Harmonizome dataset Tahoe Therapeutics Tahoe 100M Perturbation Atlas
Description: Lapatinib ditosylate perturbation in NCI-H460 cell line (Tahoe Therapeutics)
Set type: drug perturbation
Association: gene-drug perturbation associations by differential expression of gene following drug perturbation
Measurement: gene expression by RNA-seq

Increased expression (100):
- GAPDH (glyceraldehyde-3-phosphate dehydrogenase)
- NAMPT (nicotinamide phosphoribosyltransferase)
- HSP90B1 (heat shock protein 90 beta family member 1)
- TPT1 (tumor protein, translationally-controlled 1)
- GRAMD1B (GRAM domain containing 1B)
- EFNA5 (ephrin A5)
- RPL26 (ribosomal protein L26)
- VIM (vimentin)
- LDHA (lactate dehydrogenase A)
- ABL2 (ABL proto-oncogene 2, non-receptor tyrosine kinase)
- ESYT2 (extended synaptotagmin 2)
- GBE1 (1,4-alpha-glucan branching enzyme 1)
- RPS12 (ribosomal protein S12)
- GDA (guanine deaminase)
- EEF2 (eukaryotic translation elongation factor 2)
- TM4SF1 (transmembrane 4 L six family member 1)
- SPTBN1 (spectrin beta, non-erythrocytic 1)
- ELL2 (elongation factor for RNA polymerase II 2)
- EZR (ezrin)
- RPS8 (ribosomal protein S8)
- HSP90AB1 (heat shock protein 90 alpha family class B member 1)
- MCL1 (MCL1 apoptosis regulator, BCL2 family member)
- SLC2A3 (solute carrier family 2 member 3)
- RPL37A (ribosomal protein L37a)
- CXCL8 (C-X-C motif chemokine ligand 8)
- PABPC1 (poly(A) binding protein cytoplasmic 1)
- HSPA8 (heat shock protein family A (Hsp70) member 8)
- RPL23 (ribosomal protein L23)
- TNFAIP3 (TNF alpha induced protein 3)
- FLNB (filamin B)
- PGK1 (phosphoglycerate kinase 1)
- RPS3 (ribosomal protein S3)
- ENO1 (enolase 1)
- RPL12 (ribosomal protein L12)
- NAP1L1 (nucleosome assembly protein 1 like 1)
- DYNC1H1 (dynein cytoplasmic 1 heavy chain 1)
- ERO1A (endoplasmic reticulum oxidoreductase 1 alpha)
- EEF1A1 (eukaryotic translation elongation factor 1 alpha 1)
- DGKD (diacylglycerol kinase delta)
- LAMC1 (laminin subunit gamma 1)
- RPL36A (ribosomal protein L36a)
- TRIO (trio Rho guanine nucleotide exchange factor)
- RPS6 (ribosomal protein S6)
- SQSTM1 (sequestosome 1)
- SH3KBP1 (SH3 domain containing kinase binding protein 1)
- NDRG1 (N-myc downstream regulated 1)
- GPRC5A (G protein-coupled receptor class C group 5 member A)
- EIF1 (eukaryotic translation initiation factor 1)
- CANX (calnexin)
- RPS27A (ribosomal protein S27a)
- FTH1 (ferritin heavy chain 1)
- UBC (ubiquitin C)
- ERRFI1 (ERBB receptor feedback inhibitor 1)
- P4HB (prolyl 4-hydroxylase subunit beta)
- PYGL (glycogen phosphorylase L)
- CD44 (CD44 molecule (IN blood group))
- TGFBI (transforming growth factor beta induced)
- RACK1 (receptor for activated C kinase 1)
- RPL13A (ribosomal protein L13a)
- ANXA2 (annexin A2)
- RPLP0 (ribosomal protein lateral stalk subunit P0)
- RPL19 (ribosomal protein L19)
- HSP90AA1 (heat shock protein 90 alpha family class A member 1)
- RPL35A (ribosomal protein L35a)
- SAMD4A (sterile alpha motif domain containing 4A)
- RPL11 (ribosomal protein L11)
- RAB3B (RAB3B, member RAS oncogene family)
- KYNU (kynureninase)
- ANXA1 (annexin A1)
- S100A10 (S100 calcium binding protein A10)
- B2M (beta-2-microglobulin)
- RPS27 (ribosomal protein S27)
- ASPH (aspartate beta-hydroxylase)
- RPS2 (ribosomal protein S2)
- DDIT4 (DNA damage inducible transcript 4)
- RPS23 (ribosomal protein S23)
- HNRNPA1 (heterogeneous nuclear ribonucleoprotein A1)
- RPL31 (ribosomal protein L31)
- FMNL2 (formin like 2)
- CDH11 (cadherin 11)
- RPL7A (ribosomal protein L7a)
- P4HA1 (prolyl 4-hydroxylase subunit alpha 1)
- FTL (ferritin light chain)
- TXNRD1 (thioredoxin reductase 1)
- CRIM1 (cysteine rich transmembrane BMP regulator 1)
- NCAM1 (neural cell adhesion molecule 1)
- PRRC2C (proline rich coiled-coil 2C)
- RPL5 (ribosomal protein L5)
- RPL9 (ribosomal protein L9)
- SLC44A1 (solute carrier family 44 member 1)
- MT2A (metallothionein 2A)
- KRT19 (keratin 19)
- HLA-B (major histocompatibility complex, class I, B)
- RPS25 (ribosomal protein S25)
- NPAS2 (neuronal PAS domain protein 2)
- LRRFIP1 (LRR binding FLII interacting protein 1)
- RPS13 (ribosomal protein S13)
- TFPI2 (tissue factor pathway inhibitor 2)
- EEF1G (eukaryotic translation elongation factor 1 gamma)
- CD55 (CD55 molecule (Cromer blood group))

Decreased expression (100):
PDE4D, PDE3A, NALF1, COL5A2, SEMA3A, PLCB1, PLEKHA5, LSAMP, RBMS3, DPP10, VCL, SMYD3, PM20D1, KIAA0825, NCKAP5, PBX1, P3H2, PCDH15, DST, TTC28, RTN1, FNDC3B, TENM3, ADAMTS6, WARS1,
BCAS3, TFPI, PRKD3, SOX6, CADM2, ADGRB3, DDX60, SEMA3D, ATRX, CDH13, RAD51B, AEBP2, MAP4K4, CTNND2, NCAM2, PDE1A, PTPRD, PTEN, SLCO1C1, PDE1C, RIGI, ANK3, SLC7A11, SCN3A, ZC3HAV1,
PDE7B, NCOA7, ZBTB20, THSD4, EPHA5, NRCAM, TPM4, ATAD1, KCNE4, STAG2, AP1S3, LAMA5, PCBP3, PTPN12, GABRE, STEAP1B, PDLIM5, DLGAP1, GLCCI1, DNAH14, CPED1, LUC7L3, HMGA2, THSD7A, AGAP1,
DNAH11, SHANK2, PAPPA2, CSGALNACT1, ZFC3H1, TAS2R14, TRMT11, DHRSX, ZNF644, FSTL4, PNISR, LAMB1, IMMP2L, DHFR, SPOCK1, SLC8A1, PCDH9, MAML2, MYPN, NOTCH3, PRSS23, IFI44, SORBS2, CEMIP, TENM1
